# GSK126

Organism: Homo sapiens
Source: Harmonizome dataset DeepCoverMOA Drug Mechanisms of Action
Set type: drug perturbation
Association: gene-small molecule associations by differential expression of gene following small molecule perturbation
Measurement: protein expression by mass spectrometry

High expression (100):
PEX7, HMGCR, INPP5J, AXIN2, FGFBP1, HMGCS1, PCSK9, MSMO1, FDFT1, SQLE, IDI1, APOB, SCD, ABHD2, LPIN1, MVK, RNF145, HSD17B7, SC5D, ITPRIPL2, CYP51A1, NCOA4, FADS1, LDLR, DHCR7,
TSPAN3, H3-3A, LSS, ACSS2, ZBTB8A, PRF1, TMEM59, TMEM200A, GEM, MVD, NDFIP1, ACAT2, FARP2, SAYSD1, TRIM2, CYP1A1, DHCR24, JARID2, NEU1, PFKFB1, BCLAF3, ERG28, METTL25, IER3IP1, NDFIP2,
NBR1, TULP4, PHLPP1, RNF130, ELOVL6, MLXIPL, HNRNPU, LAPTM4A, SOX4, MCL1, IGSF8, TACSTD2, PFKFB4, NUP62, FDPS, FAM20C, SLC29A2, RTN4R, FAR1, HSP90AB4P, ALDOC, FASN, ONECUT2, NBPF20, ASXL2,
GLRX, MMAB, ADIRF, BANF1, TMEM135, RPS26, VSNL1, PLEKHA7, ETV6, ACACA, NSDHL, CCN3, ITGB8, VWA5A, PHETA1, APOE, TAX1BP1, DNAJB5, TNFRSF21, TLE2, CXXC5, ACLY, CEP63, HES1, COMMD8

Low expression (98):
- SYT17 (synaptotagmin 17)
- TRIM29 (tripartite motif containing 29)
- APLP1 (amyloid beta precursor like protein 1)
- DES (desmin)
- PREX1 (phosphatidylinositol-3,4,5-trisphosphate dependent Rac exchange factor 1)
- C12orf60 (chromosome 12 open reading frame 60)
- ATL1 (atlastin GTPase 1)
- WDR90 (WD repeat domain 90)
- COL17A1 (collagen type XVII alpha 1 chain)
- H2AC21 (H2A clustered histone 21)
- PIP (prolactin induced protein)
- TTLL4 (tubulin tyrosine ligase like 4)
- LYST (lysosomal trafficking regulator)
- SEMA6B (semaphorin 6B)
- MED12L (mediator complex subunit 12L)
- DNAH12 (dynein axonemal heavy chain 12)
- SLC7A1 (solute carrier family 7 member 1)
- ASAH1 (N-acylsphingosine amidohydrolase 1)
- PPT1 (palmitoyl-protein thioesterase 1)
- DOCK3 (dedicator of cytokinesis 3)
- MICOS10 (mitochondrial contact site and cristae organizing system subunit 10)
- MRPL57 (mitochondrial ribosomal protein L57)
- ZNF296 (zinc finger protein 296)
- VCPKMT (valosin containing protein lysine methyltransferase)
- NHEJ1 (non-homologous end joining factor 1)
- CLN5 (CLN5 lysosomal BMP synthase)
- NF1 (neurofibromin 1)
- NAAA (N-acylethanolamine acid amidase)
- IFITM3 (interferon induced transmembrane protein 3)
- SLC7A2 (solute carrier family 7 member 2)
- CCDC91 (coiled-coil domain containing 91)
- TUBAL3 (tubulin alpha like 3)
- XBP1 (X-box binding protein 1)
- TSPAN4 (tetraspanin 4)
- CFAP58 (cilia and flagella associated protein 58)
- FAM241B (family with sequence similarity 241 member B)
- CROCC2 (ciliary rootlet coiled-coil, rootletin family member 2)
- CSNK2B (casein kinase 2 beta)
- F13A1 (coagulation factor XIII A chain)
- SLC35C1 (solute carrier family 35 member C1)
- ENO1 (enolase 1)
- DNAH2 (dynein axonemal heavy chain 2)
- GLMP (glycosylated lysosomal membrane protein)
- HBA1 (hemoglobin subunit alpha 1)
- SLC67A1 (solute carrier family 67 member 1)
- TNFAIP1 (TNF alpha induced protein 1)
- BCL2L12 (BCL2 like 12)
- HPSE (heparanase)
- TTYH3 (tweety family member 3)
- EHF (ETS homologous factor)
- KCTD20 (potassium channel tetramerization domain containing 20)
- BRWD3 (bromodomain and WD repeat domain containing 3)
- TIMM17B (translocase of inner mitochondrial membrane 17B)
- CPN1 (carboxypeptidase N subunit 1)
- CAV1 (caveolin 1)
- SYTL2 (synaptotagmin like 2)
- VAMP8 (vesicle associated membrane protein 8)
- TINAGL1 (tubulointerstitial nephritis antigen like 1)
- TGOLN2 (trans-golgi network protein 2)
- RNF166 (ring finger protein 166)
- TTYH2 (tweety family member 2)
- MPDU1 (mannose-P-dolichol utilization defect 1)
- RPE (ribulose-5-phosphate-3-epimerase)
- VHL (von Hippel-Lindau tumor suppressor)
- MRPL33 (mitochondrial ribosomal protein L33)
- NAA50 (N-alpha-acetyltransferase 50, NatE catalytic subunit)
- CDS1 (CDP-diacylglycerol synthase 1)
- ELP5 (elongator acetyltransferase complex subunit 5)
- IGFBP3 (insulin like growth factor binding protein 3)
- STC2 (stanniocalcin 2)
- DSCAML1 (DS cell adhesion molecule like 1)
- CAV2 (caveolin 2)
- PCNX1 (pecanex 1)
- PCLO (piccolo presynaptic cytomatrix protein)
- TMEM14C (transmembrane protein 14C)
- ITGAM (integrin subunit alpha M)
- DNAJC16 (DnaJ heat shock protein family (Hsp40) member C16)
- TMEM231 (transmembrane protein 231)
- USB1 (U6 snRNA biogenesis phosphodiesterase 1)
- AXL (AXL receptor tyrosine kinase)
- DST (dystonin)
- C18orf32 (chromosome 18 open reading frame 32)
- SPEG (striated muscle enriched protein kinase)
- NME2 (NME/NM23 nucleoside diphosphate kinase 2)
- PMS2 (PMS1 homolog 2, mismatch repair system component)
- KMT2C (lysine methyltransferase 2C)
- SESN2 (sestrin 2)
- FKTN (fukutin)
- SLC38A1 (solute carrier family 38 member 1)
- BCDIN3D (BCDIN3 domain containing RNA methyltransferase)
- SLC7A5 (solute carrier family 7 member 5)
- WDR73 (WD repeat domain 73)
- ATP5IF1 (ATP synthase inhibitory factor subunit 1)
- MRPS23 (mitochondrial ribosomal protein S23)
- PTBP1 (polypyrimidine tract binding protein 1)
- FBF1 (Fas binding factor 1)
- SGTB (small glutamine rich tetratricopeptide repeat co-chaperone beta)
- CLASP1 (cytoplasmic linker associated protein 1)

Link: https://pubchem.ncbi.nlm.nih.gov/compound/68210102
